Organism: Homo sapiens
Source: Harmonizome dataset NIBR DRUG-seq U2OS MoA Box Gene Expression Profiles
Set type: drug perturbation
Association: gene-drug perturbation associations by differential expression of gene following drug perturbation
Measurement: gene expression by RNA-seq

Increased expression (7):
RPL32, FTL, PPDPF, SERPINE1, TIMM8B, ARHGAP40, CDPF1

Decreased expression (10):
TPM1 ABI2 UCK1 JPT1 MRPL30 TBC1D7 PTPMT1 TSR2 WDR73 RPS3

Gene list: AB-37-JM16_10uM
Dose=10uM, (1aR,7aS,10aS,10bS)-1a,5-dimethyl-8-methylidene-2,3,6,7,7a,8,10a,10b-octahydrooxireno[9,10]cyclodeca[1,2-b]furan-9(1aH)-one, NF-kappaB (NFKB) Activation Inhibitors targeting IKBKB (Novartis, 6473881)
Link: https://pubchem.ncbi.nlm.nih.gov/compound/6473881
